Organism: Homo sapiens
Source: Harmonizome dataset NIBR DRUG-seq U2OS MoA Box Gene Expression Profiles
Set type: drug perturbation
Association: gene-drug perturbation associations by differential expression of gene following drug perturbation
Measurement: gene expression by RNA-seq

Increased expression (37):
- RPS14 (ribosomal protein S14)
- CST3 (cystatin C)
- RPL18 (ribosomal protein L18)
- RPLP2 (ribosomal protein lateral stalk subunit P2)
- RPL37A (ribosomal protein L37a)
- ROMO1 (reactive oxygen species modulator 1)
- C19orf33 (chromosome 19 open reading frame 33)
- RRP9 (ribosomal RNA processing 9, U3 small nucleolar RNA binding protein)
- GSTP1 (glutathione S-transferase pi 1)
- COX6B1 (cytochrome c oxidase subunit 6B1)
- COX8A (cytochrome c oxidase subunit 8A)
- RPL41 (ribosomal protein L41)
- NDUFA9 (NADH:ubiquinone oxidoreductase subunit A9)
- RPS27 (ribosomal protein S27)
- RPS19 (ribosomal protein S19)
- RPS15 (ribosomal protein S15)
- LGALS1 (galectin 1)
- S100A6 (S100 calcium binding protein A6)
- RPL38 (ribosomal protein L38)
- FAU (FAU ubiquitin like and ribosomal protein S30 fusion)
- PHPT1 (phosphohistidine phosphatase 1)
- RPS18 (ribosomal protein S18)
- RPS5 (ribosomal protein S5)
- RPL18A (ribosomal protein L18a)
- TIMP1 (TIMP metallopeptidase inhibitor 1)
- MCM4 (minichromosome maintenance complex component 4)
- RPL28 (ribosomal protein L28)
- MZT2B (mitotic spindle organizing protein 2B)
- TMEM9 (transmembrane protein 9)
- SNRPB (small nuclear ribonucleoprotein polypeptides B and B1)
- NDUFA3 (NADH:ubiquinone oxidoreductase subunit A3)
- RPL35A (ribosomal protein L35a)
- ECI1 (enoyl-CoA delta isomerase 1)
- PTPMT1 (protein tyrosine phosphatase mitochondrial 1)
- NF2 (NF2, moesin-ezrin-radixin like (MERLIN) tumor suppressor)
- RPLP1 (ribosomal protein lateral stalk subunit P1)
- PTRHD1 (peptidyl-tRNA hydrolase domain containing 1)

Decreased expression (6):
SLC27A5, NFKBIA, RXYLT1, LRRC37B, RAB5IF, TOR1B

Set: AC-55-GO91_1uM
Dose=1uM, Acetamide, N-[5-[3-(1H-imidazol-1-YL)-4-(methylsulfonyl)phenyl]-4-methyl-2-thiazolyl]-, lipid kinase inhibitor;Phosphatidylinositol 3-Kinase (PI3K) Inhibitors targeting PIK3CG (Novartis, 53429448)
Link: https://pubchem.ncbi.nlm.nih.gov/compound/53429448
